Organism: Homo sapiens
Source: Harmonizome dataset LINCS L1000 CMAP Signatures of Differentially Expressed Genes for Small Molecules
Set type: small molecule perturbation
Association: gene-small molecule associations by differential expression of gene following small molecule perturbation
Measurement: gene expression by L1000 assay

Increased expression (75):
- 1060P11.3
- ADM (adrenomedullin)
- AKR1C1 (aldo-keto reductase family 1 member C1)
- AKR1C2 (aldo-keto reductase family 1 member C2)
- ALDH3A1 (aldehyde dehydrogenase 3 family member A1)
- APOBEC3B (apolipoprotein B mRNA editing enzyme catalytic subunit 3B)
- ATF3 (activating transcription factor 3)
- ATP2B1 (ATPase plasma membrane Ca2+ transporting 1)
- BAG3 (BAG cochaperone 3)
- CBR3 (carbonyl reductase 3)
- CDKN1A (cyclin dependent kinase inhibitor 1A)
- CTSL (cathepsin L)
- CXCL8 (C-X-C motif chemokine ligand 8)
- CYP1B1 (cytochrome P450 family 1 subfamily B member 1)
- DDIT3 (DNA damage inducible transcript 3)
- DDIT4 (DNA damage inducible transcript 4)
- DHCR7 (7-dehydrocholesterol reductase)
- DNAJB1 (DnaJ heat shock protein family (Hsp40) member B1)
- DNAJB9 (DnaJ heat shock protein family (Hsp40) member B9)
- DUSP1 (dual specificity phosphatase 1)
- DUSP5 (dual specificity phosphatase 5)
- EMP1 (epithelial membrane protein 1)
- FADS2 (fatty acid desaturase 2)
- FOS (Fos proto-oncogene, AP-1 transcription factor subunit)
- FOSL1 (FOS like 1, AP-1 transcription factor subunit)
- GCLC (glutamate-cysteine ligase catalytic subunit)
- GCLM (glutamate-cysteine ligase modifier subunit)
- HBEGF (heparin binding EGF like growth factor)
- HERPUD1 (homocysteine inducible ER protein with ubiquitin like domain 1)
- HMGCS1 (3-hydroxy-3-methylglutaryl-CoA synthase 1)
- HMOX1 (heme oxygenase 1)
- HSPA1A (heat shock protein family A (Hsp70) member 1A)
- IFI27 (interferon alpha inducible protein 27)
- IGF1R (insulin like growth factor 1 receptor)
- IL6 (interleukin 6)
- INSIG1 (insulin induced gene 1)
- JUN (Jun proto-oncogene, AP-1 transcription factor subunit)
- JUNB (JunB proto-oncogene, AP-1 transcription factor subunit)
- KDSR (3-ketodihydrosphingosine reductase)
- KLHL21 (kelch like family member 21)
- KRT14 (keratin 14)
- KRT17 (keratin 17)
- LDLR (low density lipoprotein receptor)
- MARCKS (myristoylated alanine rich protein kinase C substrate)
- MIR22HG (MIR22 host gene)
- MSMO1 (methylsterol monooxygenase 1)
- MX2 (MX dynamin like GTPase 2)
- NAMPT (nicotinamide phosphoribosyltransferase)
- NPC1 (NPC intracellular cholesterol transporter 1)
- NQO1 (NAD(P)H quinone dehydrogenase 1)
- NR1D2 (nuclear receptor subfamily 1 group D member 2)
- NR4A1 (nuclear receptor subfamily 4 group A member 1)
- NR4A2 (nuclear receptor subfamily 4 group A member 2)
- PHLDA1 (pleckstrin homology like domain family A member 1)
- PPIF (peptidylprolyl isomerase F)
- PPP1R15A (protein phosphatase 1 regulatory subunit 15A)
- PTX3 (pentraxin 3)
- RIOK3 (RIO kinase 3)
- RNMT (RNA guanine-7 methyltransferase)
- S100A2 (S100 calcium binding protein A2)
- SEH1L (SEH1 like nucleoporin)
- SELE (selectin E)
- SELENOP (selenoprotein P)
- SFN (stratifin)
- SIK1 (salt inducible kinase 1)
- SLC2A1 (solute carrier family 2 member 1)
- SLC7A11 (solute carrier family 7 member 11)
- SQSTM1 (sequestosome 1)
- THBD (thrombomodulin)
- TRIM16 (tripartite motif containing 16)
- TSKU (tsukushi, small leucine rich proteoglycan)
- TXNRD1 (thioredoxin reductase 1)
- UCHL1 (ubiquitin C-terminal hydrolase L1)
- UGDH (UDP-glucose 6-dehydrogenase)
- ZFP36 (ZFP36 zinc finger CCCH-type)

Decreased expression (19):
LGALS1, RAMP1, SOX4, CAPG, CPA3, MYB, SULF1, SAMSN1, ITGA4, TPSAB1, ALOX5AP, CCND2, S100A8, NPTX2, FILIP1L, ADA, MAGEA3, PXDN, GUCY1A1

Gene list: BRD-K78062244_-666_HT29_6.0_h_10.0_um
